Organism: Homo sapiens
Source: CM4AI KOLF21J CRISPRi Gene Perturbation Atlas, Harmonizome

Up-regulated genes (459):
ISCA2 SPMIP10 MGAT5B ARHGEF38 BBS10 MOK TTPA GPRC6A ANTXR1 LAIR1 CNTNAP1 ADAM8 FGF18 GMPR JDP2 PER2 SFXN3 LYPD3 FAM240C ZNF624 ITGA4 NLRP9 SVEP1 CNKSR1 SLC35D3
EMID1 ITIH4 AGTR1 MDH1B H4C11 KLHL10 SDC4 RPL3L NUDT13 ACKR4 ABI3BP ODAD1 NRBP2 ALYREF RAB27B IRX3 CCT4 ZFP28 METAP1D ZNF358 SIT1 CBLL1 XKRX MTRR RSU1
RNF166 SMIM13 FOS TMED8 APBB3 NWD1 ACP5 H4C2 SIAE SEPHS1 MAP6D1 ADAM32 FAM9C PCDHB3 HPCA RNF152 HUS1B C19orf73 BRME1 SMIM29 HNRNPA1L3 TSPAN8 BOLA2B HEMK2 TRIM38
GSTM3 SYK PPP1R3C SPIB COQ6 LINGO3 FOXO3B HINT1 TRAM1L1 SH2D1B NGF PAG1 PLAU HSF1 RAB15 GEMIN7 FAAH CSPG4 DIS3L2 CNRIP1 CD24 LRRTM3 FAM229B DDX11 TPH2
SH2D4B OMA1 RGPD1 KLK6 ATP5MF CARD14 MAPK13 GPX2 MN1 ZNF446 BAHCC1 RELT GDPD5 AIPL1 LRRC37A SCX PTGS2 HAPSTR2 LRMDA DCX ULBP3 TCF19 ARFIP1 KCNK15 FIBIN
TNNI3K ABCG2 FAM186A GABRG3 KIF25 PCDH20 SYT15B ZNF77 KLHL17 USP54 GLOD4 CPT1A CDNF ADM ITGB3BP STOML1 KLHL32 CRYGN IMPA2 RAD9B EIF4ENIF1 CBY1 ITGBL1 SYNPO2L LMNTD1
CDK8 SENP3 ZNF800 MAPK8 AURKB CDK7 ESR1 STMN4 NCMAP SLC5A9 B3GNT5 CDH12 MCOLN3 LGR6 SPMIP6 H3-3A CYP2C19 SGK2 DIRAS1 CRAT CRYZL2P-SEC16B IL10RB POLR2E ANKRD45 ENGASE
LKAAEAR1 TIMP4 SP8 KCNJ4 TRIM68 ADGRG1 LGALS9 SDS JUNB XKR9 MATCAP1 POLH ARRDC2 MYL11 SYCE2 C7orf25 TPTE2 LAMA3 NUDT17 SSUH2 ARVCF ZIC1 ORAI3 SLC25A20 THAP10
FRAT1 CFAP126 SNX22 RPL18 NR2E3 AADACL3 TPI1 CHRNA9 ERC1 TIFA FMO5 CALD1 ADORA2B GP1BA KMO SERPINF2 MTHFD2 ZNF341 SPATA32 TM9SF2 FAM8A1 MT1F ZBTB45 PDE6C CPA6
GABRB1 LIG1 HS3ST1 SYT4 TMEM14B MINAR2 ZNF143 ABCA5 GAREM2 NBAS DUSP19 ARHGAP9 OSCP1 ARMC3 ZNF485 H3C1 YPEL4 PDZD2 TMEM220 DGKA VWA8 TMEM151A RBMS1 AGBL1 PCDHA2
RGPD6 CR1 C3orf49 PLXNA3 CASKIN2 JAG1 MAP3K19 EVA1A KBTBD4 SLC5A12 PNMA8A LYSMD1 AMIGO2 C20orf96 C4orf51 CAPN3 NGEF FGF22 FHAD1 CCDC184 GLYATL1 PARVG GDPD4 NHEJ1 CCDC33
POLR2F PDGFRA C1orf167 CCR10 TNNC2 TLR2 DPM2 NDUFS7 RNF113A ZNF579 USP48 ATP6V1C1 DMKN ASB16 PADI2 THNSL1 RGS20 SFXN2 WFIKKN1 CRHR1 DOK6 UBLCP1 TFAP2E FAM156A KCNN3
LIME1 ST3GAL1 KLHL11 UNC13D RUNDC3A P4HB HTRA3 DPP7 JMJD7 PDE1C AXIN2 WNT9A METTL3 RBP2 CAMK2N2 DMRT2 EXO5 RENBP NATD1 EVI2B LDHC ATXN3 JAK3 PCDHGA8 RGL2
ARPC5L LTBR POSTN PGGHG GEMIN5 NRF1 DNAH6 KCTD11 CBLN1 ZNF511 C2 EEPD1 NPM1 ZNF669 CHRNA4 ZBTB12 SIMC1 ATP6V1G2 FTCD QRFPR MKS1 TSLP MYOM1 GPLD1 HLA-DQB1
HYAL1 RPGRIP1 MCUR1 CTXN2 MICU3 INSM1 DNAH1 ITGA5 ATP5MGL SLC5A11 VWA1 CD70 IGSF22 XKR5 NBPF8 TRPM2 CAMKK1 SCARA3 CAPS PSORS1C2 ZNF223 CHRNB2 ESYT3 RABGAP1 SLC22A1
FERMT1 ZC3HC1 PFDN5 ATP2B2 COG8 DHX58 ACE2 EMCN ZNF543 FOXL2NB AGFG2 CEP126 FOXD3 LGALS12 CA13 NXPH3 MXD3 SLC30A10 SPACA6 RPL23 THRA DNAI7 TRAF1 SLC2A7 BMP3
CCK UCK1 SDHC ACSM3 ZNF527 FDXACB1 CHD1L ECSCR OCSTAMP ZNF589 HCFC2 BROX APOBEC3G CNTLN LGALS7B TPH1 PLPPR4 PSPN MRPS12 RELL2 OR52A1 ZNF177 RPRML PVALB PRCD
SHD GLI4 BUB1 OR52E4 NRG2 PLA2G6 SLC35F4 FLNC GPR68 MAGEE1 HYLS1 CPA4 ACTC1 KLHL28 URM1 SNAP25 OR56A4 SOBP PRR14 UBA52 MGST2 C2CD4D GPR85 C3 RFX8
SPSB2 RPL13 TJP3 ZSCAN16 LDB3 S100A13 CD7 ZNF853 SLC41A1

Silenced gene: TRIP13
